Perturbed factor: REST (DataSet_01_211)
Organism: Homo sapiens
Source: KnockTF
Method: differential expression after knockdown or knockout of a transcription factor or cofactor; direction is not given

Most changed genes, in the source's order (500):
LOC730159, PAQR5, SCHIP1, LOC731779, NKG7, CHGA, KCNH6, SYP, LRTM2, CHRNB2, UNC13A, LOC285419, SPMAP1, LOC339788, TMC3, SDR9C7, INSC, TDRD12, TATDN2, CFAP161, AGAP2, DLL4, SCG3, PLA2G12B, FAM168A,
VGF, STMN3, LSMEM2, RTN2, CHCT1, LINC01551, ELOVL3, NID1, DGKK, CHGB, CACNA2D4, CELSR3, OR2T11, LINC00905, FCN2, MYH15, CABP7, OR10AD1, BANF2, CLCA4, TNPO3, OR4N3P, NACAD, CAMK1G, PGBD5,
CBLL2, LOC400794, EPPIN, TMEM121B, BSN, LOC100131691, CIMIP2C, CSRP3, SPRY4, MMP24, MSC, SLAMF7, PDGFRB, TMEM190, ARHGAP33, TMEM198, PSG5, ENPP7, MYLK3, SYT4, NKAIN1, HOXD12, XKRX, SPRTN, SYCN,
TRIM6, SPMIP2, PCED1B, IGSF11, SLC38A8, H2BC1, NEFH, BMP2, EMILIN2, TMEM145, SNORA16B, B4GALNT3, C9, VSNL1, KCNC1, PTPRB, IGSF10, AP3B2, TMEM196, ZNF648, TAL1, CAMKV, ARFGEF1, PNPLA5, LOC340357,
MTMR10, HLA-L, ASPDH, TSPAN18, IGSF6, CALHM4, RNF138, ACTR3BP2, TREH, APOBEC3G, CCN6, FHL5, DPYS, KRTAP12-1, NTSR2, MYO7B, NFE2L2, SPON1, ACVRL1, LOC646498, MYOM3, MOXD2P, OR2AG1, PLOD2, ATP6V1B1,
CPLX1, NFKBIZ, OLFM1, HRH3, GDAP1, CAMK2N2, MAPK8IP2, LRRC2, NECTIN3, KREMEN2, TIFAB, SPTA1, KIAA1586, TAS2R38, FBN2, TSPAN2, FYB1, BASP1, CATSPERT, GABBR2, TEX21P, CEMP1, PTPRN2, RMST, EXOC3L2,
CRIP2, GABRD, RAB39A, FXYD7, FGF21, ZAR1, CDH7, REST, MSH2, CD40LG, PHF21B, HECW1, ANXA13, CGB3, LRRC70, LHFPL7, PPBPP2, CLDN11, POU4F3, TSKS, NPIPB3, CNBD1, GBP2, LOC284578, WWC2-AS2,
CCDC62, STAG3, DKFZp451B082, LOC441177, SMPD3, ERBB3, PNMT, ST18, CAPN12, UCP2, MYO1G, SERPINH1, AGAP2-AS1, CABP2, SIX2, C12orf56, LINC01312, KCNJ2-AS1, C1QL2, CX3CL1, OR5E1P, GHRHR, ZNF847P, ARHGAP6, CD300LG,
PHGR1, RIN3, HBM, CPNE6, LIMS2, FREM1, DNAI4, DGCR5, FGF12, SPINK6, RNF185, GNG4, PRR16, DEFB135, DNAJC5B, KRT19P2, THEMIS2, PTH2R, HTRA4, RGS22, CCDC74B, C1QB, OTUD7A, GAL3ST4, C10orf120,
OLIG3, TTBK1, KRT28, HPCAL4, LOC283404, C14orf119, CFHR1, LINC01587, SAMD9L, FOXL1, MIR3667HG, GPR61, ZNF140, CLEC4F, LAMP5, ADAMTS12, PREX1, LDLRAD4, ZNF662, TVP23A, VWA3B, CDX2, SOFU1, HS3ST3B1, RELL2,
NKX6-1, LRRC43, ERP27, C22orf42, RAD9B, GPRC6A, HBBP1, TPRX1, IQCF2, SLC25A2, CLIC3, OR2W3, LOC201651, RGS17, CKMT1A, LOC100127983, KITLG, FLJ32224, COXFA4L2, FBXO48, TMEM37, LOC100132526, LOC285954, ARMC2, PCDHA10,
KCNB2, A2ML1, KIF19, PIK3C2G, FYB2, SULT1C3, OR10J5, C1QTNF4, PLA2G4D, SLC68A1, DNAH9, GJB5, CXorf65, RPS6KA5, LOC153910, LURAP1L, SDC2, DDX4, AQP6, DEF6, ZNF385D, CLEC2B, GK2, NRAP, NOX3,
COL21A1, LOC257358, ACTRT3, ALKAL2, GPRIN1, SLIRP-OT1, MYBPC2, ALMS1, FUT5, MYCN, MEDAG, CCL26, PCSK2, OR2A20P, AKAP19, ABCD4, PRR30, SLC22A6, DAND5, HEPACAM2, LINC00596, LOC340074, TENT5A, WDR86, CYMP,
GABRR3, COX18, NPBWR1, LY6G5C, TMEM151A, ZNF236, KLF7, ELOA3P, WNT5A, RUNDC3A, PLIN5, AFAP1L2, B3GAT2, DIO3OS, ZNF469, NOTUM, BARX1, FAT2, CLEC1B, MMP7, CFAP47, STX1A, TCAM1P, TDRD9, LOC401022,
RBP1, NDP, ITGAL, SRRM3, MYL2, UMODL1-AS1, IRAG2, GUCY2GP, HPD, CDHR3, TEX14, NANOGNB, MC2R, MYOC, CRMP1, L1TD1, FLACC1, XAGE5, PAQR4, INHBE, SPTBN4, AADACL4, B3GAT1, SLIT1, DEPDC7,
TBX15, LOC442028, LAIR2, R3HDML, UBFD1, TSLP, CRYGD, ITIH1, KCNMB2, CPA5, DEFB119, NEAT1, SOX11, PGAP1, TEKT3, FAR2, USP29, TRIM31, JCAD, TESPA1, SLC5A2, LVRN, PADI1, POU2F3, SCN3B,
SOX9, GUCY1A2, LCA5, OR10K1, TDRG1, ABCA1, LINC01565, TUBB3, PTPRH, APOBEC1, MBOAT1, CYBRD1, BNIP5, LOC158376, GRK7, NATD1, ENPP6, SNORA28, NFASC, LRRC4C, CALY, CA2, DMP1, TF, OR2W5,
SEBOX, SORCS1, IL19, C10orf90, TLX3, NOP14-AS1, SPINK4, TAS1R2, ANPEP, PLSCR5, LOC100133308, CFAP61, DHRS2, ADAM30, MRGPRD, UGT3A2, MYO18B, ELK1, ABHD10, RP1, SLCO1A2, PRSS41, FAM167A-AS1, GRM2, PHYHIP,
HYMAI, CD96, VXN, MS4A6E, PLD4, FNDC1, ATP1A1, RPTN, SLC6A17, PYDC2, ATP6V0A4, SLC12A3, EIF4E3, RFLNA, LRRIQ4, PRSS22, C6orf118, FLJ42351, CLEC4D, ITPRIPL1, WNT2B, TNNI3K, TACC1, USP50, KRTAP4-2,
ECM2, SMCR5, SCGB1D4, ZNF597, NOD1, IQUB, RGS8, LRRTM3, TMCC2, SPDYE4, HOXB3, GPRC5A, PPEF1, SMOC2, LOC100188947, CCDC157, LOC100132111, FGF11, TMEM50B, SOCS3, KSR1, KCTD7, COL6A3, MC3R, LILRA5
